Organism: Homo sapiens
Source: Enrichr library L1000 Kinase and GPCR Perturbations
Set type: genes differentially expressed after knockdown, knockout, mutation or overexpression of the named gene
Resource: https://clue.io/

Up-regulated or higher (300):
PLAU, C6orf62, MYB, IGF2-AS, TRHR, GNRH1, MAGEB4, PPAN, STXBP2, JAK2, KCNMB3, RACK1, METTL5, ZNF576, CMKLR2, DUSP8, RAB4A, KIR3DL1, MYCNOS, GPR21, SLC7A11, ZNF135, LRRN2, TMEM123, PGAM1,
MGAT4C, IL5RA, SAFB, PAFAH1B2, ITGB1, GID4, CYRIB, MRPL19, URB1, AMOT, SLC16A8, QRSL1, NUP188, GEMIN6, RPS28, KSR1, RRBP1, KRT35, CCDC40, CSN3, GPR6, FAM215A, RNF19B, YEATS2, PHF14,
CFAP46, TLX1, LOC100287483, PODNL1, YIPF2, ZNF79, NR1H2, TNR, ALX3, ZNF280B, GNPDA1, GATA4, DESI2, UNC5C, ANAPC1, ZNF506, PRO2964, TRIM52, RPL23AP7, HES2, LMAN2, GRM7, NHP2, WDR73, ECHDC3,
RFPL3S, CASP6, MARCO, RPL15, ZNF480, HOXA3, OR7C1, CHD7, NFKBIB, MGAT5, DUSP14, PNN, ICAM3, ANKFY1, NEK9, MTUS2, RANBP17, ARAP2, MCL1, PASK, GABRA4, SH2D2A, SEC11A, APBA3, CCKBR,
PTH, TRAF3IP2, PRAMEF11, UNC45A, RPL35A, TGIF1, CPA1, ISL1, SPTLC2, SETD4, MAPKAPK5-AS1, AQR, PYHIN1, GCNT4, EIF2S3, ZXDB, OTULINL, CACNA1E, GRIN2A, HOXD9, SSTR4, COL9A1, UFC1, KIRREL1, RRP8,
S100A5, B3GALT2, RPS19, PRKRIP1, DHX29, CADPS, HCG4, RPL28, FLJ42627, NOTCH1, PVRIG, CEACAM3, MRNIP, PRDM10, CTSL, TEX15, TAAR5, LPAR2, IBA57, SEPTIN2, GGA2, CD248, ATP8B1, HOXB3, DRD4,
H2BC8, EMILIN2, FUT2, MED17, CRISP1, RPS23, LOC100093698, VPS37C, P2RX2, HLX, GATA1, BTNL2, PRDM12, ZNF407, DLGAP2, KIR2DL3, PSMD4, DDX42, FLRT1, ZNF292, ZNF574, VIPR2, RGR, CRKL, IFT56,
OBSCN, AKAP8, SLITRK2, LRP12, GPRC5D, SNX29P2, TESC, ATP5F1D, POM121, MNT, ULK2, NCOA3, SAT1, CACNA1I, SMOX, MAP3K20, FASLG, NPDC1, SAMD4A, TNNI3K, GARNL3, RIGI, AFF2, XKR8, AKT2,
RPL26L1, H2BC14, NOX3, ZNF675, PDPN, NCOR1, ME2, MTRF1L, COG5, SMIM8, RPS17, NCAM1, RNPS1, GSTCD, C11ORF48, RPS13, RPL10, RPS24, MTREX, DUS2, NYX, NRP2, NOP53, MYH15, SCT,
CRYBB1, NPHS1, CCNJ, TPD52L1, SIT1, NOP16, EFNA5, CSNK1A1, EDDM3A, TTC22, RPS6KA6, LLPH, EXOSC2, TLE6, KLF3, PDXDC1, CYBA, CHRNE, ZNF589, H3-4, KPNA1, SUGP1, BCCIP, PTCD1, HSF1,
HAND2-AS1, GPR3, SLC4A5, MGAT2, SAFB2, UBE2N, ALPK1, MYL1, ACSBG1, SFSWAP, YTHDC1, PRPF6, TNF, SLC6A2, FOXO4, PTPRN2, RPL27A, GPR12, CRYGD, TRAF3, KLHL1, TNNT2, IGFBP5, GRM5, TPSAB1,
HS1BP3, RPL39, PCDH11Y, BPY2, GEMIN7, FBXW7, ACSL6, GLRX3, DOT1L, SLC25A23, PCDHGB5, SPTBN5, LOC100507164, PIN1P1, CEP290, MLXIP, PIK3R2, LGI2, HSP90B1, ABCA4, CD3G, RPL7A, SEC31A, SNRNP35, PWP1

Down-regulated or lower (300):
AANAT ABCA2 ABCB11 ACAP1 ACOX2 ACSM1 ADCY10 ADD2 ALDH3A2 ANKMY1 ANO10 AP1B1 AP5M1 ARHGAP12 ARHGEF12 ARNT ASB4 ASRGL1 ATF6B ATP6V0A1 ATP6V1G2 ATP6V1H ATXN3L AVIL B3GALT5
B3GAT3 B4GALT2 BABAM2 BAP1 BCAS4 BICRAL BIRC5 BLVRA BTN2A3P C1orf159 C1orf174 C5 CACNG1 CAMK2B CASD1 CCDC70 CCDC92 CD5 CD69 CDC25A CDC42 CDK4 CENPB CEP76 CFAP410
CFH CHD2 CHD3 CHEK2 CISD1 CLCN1 CLIP3 CLSTN1 CLUH CNIH3 CPS1-IT1 CSRP1 CYP19A1 DCAKD DDX47 DGCR6L DSG2 DUSP22 EDEM1 EFNA2 EIF2B3 ENOSF1 EPHB3 ERMAP ERV3-2
ESRRB F2RL3 FABP4 FAM234B FAT1 FBXO9 FCGR1A FGD2 FGF7 FHL3 FKBP3 FLT3LG FRS3 G3BP2 GABRA6 GAGE3 GALR1 GAPVD1 GET1 GFOD3P GHRHR GLP1R GLRB GNE GNG12
GPC1 GPD2 GPR31 GRID2 GRIN2D GSK3A HABP4 HDGF HERC3 HFE HLA-C HRAS HSBP1 HSD17B4 HSPA14 HTR6 IFIH1 IFT52 IGHV5-78 IL27RA IRX5 ITGA7 ITGAM JHY JPH3
KCNB2 KIAA0485 KIF1C KLHL25 KRT32 KRT83 LARGE1 LARS2 LGALS13 LHX5 LOC100506469 LOC257152 LPAL2 LRP1B LRRC42 LSS LYPLA2P1 MAGI1 MAP2K5 MAP3K12 MAPK11 MBOAT7 MED21 MIA2 MICOS10P1
MOG MOGS MRC2 MRPS22 MTSS2 MUTYH MXD3 MYH4 MYOZ1 N4BP2L1 N4BP2L2-IT2 NABP2 NAGA NAP1L4 NCAPG2 NCAPH2 NDUFAF5 NECAB3 NEDD8 NRSN2 NUDCD3 OCEL1 OGFOD1 OGG1 OLFML1
OR1F2P OR2J2 ORC2 PARVB PATJ PBOV1 PCNT PCYT1B PDHA2 PEX14 PEX19 PHLPP2 PIK3R4 PISD PLA2G15 PLK1 PMPCA POLL POU3F3 PPARG PPL PPP2R3C PPP4R2 PRKACG PRL
PRPF18 PSMB4 PXMP4 QPCTL RABL3 RAD51 RANBP6 RARS2 RFC1 RFC2 RFC5 RHOG RNF2 RNF40 RNF41 RPIA RPL32 RPLP1 RPLP2 RPP30 RPS6KA1 RSPH14 SCYL3 SDHB SEMA4F
SETD1A SGSH SGSM3 SH2B1 SHANK1 SIX6 SKP1 SLC17A4 SLC22A14 SLC25A12 SLC37A4 SLC4A2 SLC6A8 SLC8A2 SLC9A7 SNRPC SNRPD3 SNU13 SORBS3 SORT1 SP100 SPACA1 SPCS1 SREBF1 SRRM1
SSH1 SUMO1 SYP SYT11 SYT13 TACR3 TACSTD2 TADA3 TAT TBC1D10B TBXAS1 TEDC2 TEFM TESK2 TFIP11 TGFB1 TIMM23 TMA7 TMEM14A TMEM94 TMPRSS5 TNFRSF25 TNFRSF8 TNK2 TPRA1
TRAP1 TRIM5 TRIM62 TRIM68 TRMO TRMT2B TTPA TUB UBE2L6 UBR7 UNC119B UQCR10 VAMP5 VCP VCPIP1 VPS13A WNT6 WWTR1 ZFHX2 ZNF16 ZNF226 ZNF343 ZNF41 ZNF821 ZNF85

Set: LPAR3 knockdown 96h A375
